Organism: Homo sapiens
Source: Harmonizome dataset CM4AI KOLF21J CRISPRi Gene Perturbation Atlas
Set type: gene perturbation
Association: gene-gene perturbation associations by differential expression of gene A following perturbation of gene B
Measurement: gene expression by RNA-seq

Increased expression (212):
TRIM60, FOXL1, GJA9, COX4I2, FAM90A26, UPK3A, NR1H4, UCN, LIPH, NPPC, XAF1, PIGZ, TBX21, ZBTB17, SNX22, C1orf87, PCDHB11, RRAGA, NKX2-5, SLC35D3, LCMT2, U2AF2, OR2A1, SERPINA12, SPAM1,
SCGB3A1, ASB16, ASB14, ADH1A, ADRB1, GABRA4, GPR27, GIMAP8, C11orf87, OR2AJ1, SPNS1, ASB17, MSC, HCRTR1, SLC35G5, OSGIN1, UNC13C, SLC25A45, CCL5, GJB1, PAX2, PLCH2, SULT1A2, SLC28A2, SLC75A1,
H1-6, HAO2, C3AR1, GPX5, MGAT4D, SRGN, ABCC12, TPP2, WDR64, OR52K2, VSIR, CCDC9B, SPEGNB, TOP6BL, H3-7, GSG1L2, GARIN5B, CFAP100, PLPP4, ANKRD40CL, GPRASP3, LORICRIN, FOXC2, TTR, DOK7,
GSC, KLRF1, GZMK, BHLHA9, NHLRC1, OVOL3, TMCO2, ANXA13, WNT11, FOSL2, FAM131C, TAS1R2, MYL10, MAGIX, FAM228A, GATA2, ZG16B, UGT2A1, PRG4, ACE2, PNPLA1, ZAR1L, NXPE2, SMIM9, TMEM132D,
IL36R, PSKH2, INPP4B, IFITM5, CCL17, LYL1, CDK20, RNF123, C8orf89, SPATA4, RPL5, ERICH6B, IGFBP3, SERPINB10, C11orf91, NUDT16, ARR3, CYP1A1, POU1F1, IL21R, PRM1, KLK12, CATIP, SAMD5, UBXN10,
IFI30, IFI35, LYPD5, FAM76A, ADAM18, SLC36A2, GOLGA8R, CFP, DAPL1, CTSF, PENK, HK3, LRP5, SLCO2B1, SLC17A8, GDPD3, AGAP2, KLC3, KLC2, DLX3, EBLN1, KCNE4, FRMPD1, ST18, SLC34A1,
CLCNKB, NDUFAF4, MAPK8IP2, LAMP3, ITPKA, MT1A, ANXA1, TPH1, FAM81B, RLN3, C8orf74, YIF1A, PRDM13, BMP5, PRR29, SLC22A9, SMIM7, PRSS21, ADH1B, LRRC46, OR13A1, HEMGN, TMIGD2, SCGB1A1, ACKR2,
ENTPD8, CLK2, HP, NACA2, NUTM2A, SUN3, AOC3, ZNF480, NPIPA5, DGKZ, GLIPR1L1, PRIMPOL, TIMM23, ZBED5, BCAP29, FAM107A, ERN2, CEP128, MAN1C1, CRYGD, TSPAN18, ZNF460, BTBD17, ATRIP, FANCG,
TMEM230, PLXNC1, MTRFR, CSRNP3, DHX15, KPNA6, CHRNB3, SLC36A4, CARF, SYK, FREM3, SGO1

Decreased expression (108):
- H2AC7 (H2A clustered histone 7)
- DTL (denticleless E3 ubiquitin protein ligase adapter)
- ATP6V1A (ATPase H+ transporting V1 subunit A)
- FGD3 (FYVE, RhoGEF and PH domain containing 3)
- GPR162 (G protein-coupled receptor 162)
- CELF5 (CUGBP Elav-like family member 5)
- UBP1 (upstream binding protein 1)
- GABRA2 (gamma-aminobutyric acid type A receptor subunit alpha2)
- ASPG (asparaginase)
- SLC23A1 (solute carrier family 23 member 1)
- TRAM2 (translocation associated membrane protein 2)
- RPUSD2 (RNA pseudouridine synthase domain containing 2)
- CR1 (complement C3b/C4b receptor 1 (Knops blood group))
- WDR90 (WD repeat domain 90)
- RAPGEFL1 (Rap guanine nucleotide exchange factor like 1)
- SPR (sepiapterin reductase)
- ZNF433 (zinc finger protein 433)
- PRKCI (protein kinase C iota)
- SGSM1 (small G protein signaling modulator 1)
- REXO5 (RNA exonuclease 5)
- PABIR2 (PABIR family member 2)
- CARMIL2 (capping protein regulator and myosin 1 linker 2)
- MINDY1 (MINDY lysine 48 deubiquitinase 1)
- PANK1 (pantothenate kinase 1)
- AKNA (AT-hook transcription factor)
- IGSF22 (immunoglobulin superfamily member 22)
- C21orf91 (chromosome 21 open reading frame 91)
- ZNF865 (zinc finger protein 865)
- PIWIL4 (piwi like RNA-mediated gene silencing 4)
- EGF (epidermal growth factor)
- TIFA (TRAF interacting protein with forkhead associated domain)
- RNF212B (ring finger protein 212B)
- CENPC (centromere protein C)
- ZNF578 (zinc finger protein 578)
- GRPR (gastrin releasing peptide receptor)
- PRIMA1 (proline rich membrane anchor 1)
- SYT4 (synaptotagmin 4)
- ARMCX2 (armadillo repeat containing X-linked 2)
- EVA1B (eva-1 homolog B)
- ANAPC2 (anaphase promoting complex subunit 2)
- ADGRA2 (adhesion G protein-coupled receptor A2)
- TM9SF3 (transmembrane 9 superfamily member 3)
- VILL (villin like)
- MANSC1 (MANSC domain containing 1)
- NUTM2G (NUT family member 2G)
- TFCP2L1 (transcription factor CP2 like 1)
- C12orf60 (chromosome 12 open reading frame 60)
- TMEM45B (transmembrane protein 45B)
- RPGRIP1 (RPGR interacting protein 1)
- KCNN2 (potassium calcium-activated channel subfamily N member 2)
- TIMCC (TIM double twin CX3C motif chaperone)
- TRIM15 (tripartite motif containing 15)
- OOSP1 (oocyte secreted protein 1)
- BTN1A1 (butyrophilin subfamily 1 member A1)
- KRT17 (keratin 17)
- SPATA9 (spermatogenesis associated 9)
- APOBEC4 (apolipoprotein B mRNA editing enzyme catalytic polypeptide like 4)
- RHOXF2 (Rhox homeobox family member 2)
- C7 (complement C7)
- HPD (4-hydroxyphenylpyruvate dioxygenase)
- HSPB6 (heat shock protein family B (small) member 6)
- BTC (betacellulin)
- TRPV3 (transient receptor potential cation channel subfamily V member 3)
- TENT5C (terminal nucleotidyltransferase 5C)
- PTGER1 (prostaglandin E receptor 1)
- CSP2 (CS pseudogene 2)
- RAPSN (receptor associated protein of the synapse)
- SLITRK1 (SLIT and NTRK like family member 1)
- TMEM121 (transmembrane protein 121)
- SFTA2 (surfactant associated 2)
- ESPNL (espin like)
- MAPK11 (mitogen-activated protein kinase 11)
- FAM229A (family with sequence similarity 229 member A)
- PNMA5 (PNMA family member 5)
- GRXCR2 (glutaredoxin and cysteine rich domain containing 2)
- MDH2 (malate dehydrogenase 2)
- NOD2 (nucleotide binding oligomerization domain containing 2)
- GPR78 (G protein-coupled receptor 78)
- PAX3 (paired box 3)
- GPRC5B (G protein-coupled receptor class C group 5 member B)
- SLC7A1 (solute carrier family 7 member 1)
- RAD17 (RAD17 checkpoint clamp loader component)
- ANAPC16 (anaphase promoting complex subunit 16)
- RANBP9 (RAN binding protein 9)
- TIRAP (TIR domain containing adaptor protein)
- RBM33 (RNA binding motif protein 33)
- RAD21L1 (RAD21 cohesin complex component like 1)
- SDHAF2 (succinate dehydrogenase complex assembly factor 2)
- NDN (necdin, MAGE family member)
- DOCK11 (dedicator of cytokinesis 11)
- FHDC1 (FH2 domain containing 1)
- SLC35F1 (solute carrier family 35 member F1)
- GTF2I (general transcription factor IIi)
- TTC19 (tetratricopeptide repeat domain 19)
- WSCD2 (WSC domain sialate O sulfotransferase 2)
- TSC22D3 (TSC22 domain family member 3)
- MINDY3 (MINDY lysine 48 deubiquitinase 3)
- SFXN2 (sideroflexin 2)
- DPH5 (diphthamide biosynthesis 5)
- ARHGEF18 (Rho/Rac guanine nucleotide exchange factor 18)
- AUTS2 (activator of transcription and developmental regulator AUTS2)
- GLI1 (GLI family zinc finger 1)
- IRS2 (insulin receptor substrate 2)
- DRC2 (dynein regulatory complex subunit 2)
- CDPF1 (cysteine rich DPF motif domain containing 1)
- VSNL1 (visinin like 1)
- ADGRB2 (adhesion G protein-coupled receptor B2)
- DNAJC1 (DnaJ heat shock protein family (Hsp40) member C1)

Gene list: TIAL1
TIA1 cytotoxic granule-associated RNA binding protein-like 1. The protein encoded by this gene is a member of a family of RNA-binding proteins, has three RNA recognition motifs (RRMs), and binds adenine and uridine-rich elements in mRNA and pre-mRNAs of a wide range of genes. It regulates various activities including translational control, splicing and apoptosis. Alternate transcriptional splice variants, encoding different isoforms, have been characterized. The different isoforms have been show to function differently with respect to post-transcriptional silencing. [provided by RefSeq, Jul 2008] (NCBI Entrez Gene Database, 7073)
